L-Eflornithine (monohydrochloride)_SHP-77
Homo sapiens, Harmonizome dataset Tahoe Therapeutics Tahoe 100M Perturbation Atlas

L-Eflornithine (monohydrochloride) perturbation in SHP-77 cell line (Tahoe Therapeutics)

Set type: drug perturbation
Association: gene-drug perturbation associations by differential expression of gene following drug perturbation
Measurement: gene expression by RNA-seq

Increased expression (100):
PDE10A PEG10 CENPF TOP2A TENM1 PCSK1 SMOC1 SLC7A2 SNAP25 PDE4D SASH1 PRKDC PCM1 HSP90AB1 ZNF292 PDE4B TENT5A SGIP1 FNDC3A HNRNPA2B1 MT2A IRS2 MKI67 HMGB3 CADM1
RAD51B NIPSNAP2 FAT1 NCOR1 SMAD9 SET NR3C1 MIS18BP1 AOPEP INHBA HUWE1 PABPC1 LIFR SIK2 MYH9 REV3L SMC1A SINHCAF UBR5 TOX SLF1 PCCA MTMR7 SMC4 PLOD2
ROBO1 PPARGC1A CKAP5 MYH10 CDH12 RB1CC1 TCF7L2 ARHGAP26 NLGN1 XPO1 SYT4 ENO1 G2E3 ARB2A SPTBN1 AFF1 CTNNA1 DIP2C VEGFA NALF1 UBE2QL1 KCND2 RIT2 TPX2 PRKD1
DNAJC5 H1-0 GRAMD4 UBAC2 RAD21 DST ECT2 CCDC88A PIAS2 NUCKS1 ATP2B1 PCLO HMGB2 ANP32E CA8 NAMPT DLGAP5 PUM2 ARGLU1 PJA2 ASCL1 NAP1L1 NUF2 RTN4 CAMTA1

Decreased expression (100):
GPC6 NDRG1 NRG1 IGFBP2 SNTG1 RORA MCL1 GPC5 KIF26B ACTG1 TSHZ2 DOCK5 HSP90B1 KCNB2 RIMS2 MCTP1 CACNA1A GRIK1 TPT1 ZBTB20 MAP1B COL22A1 ZSWIM6 NKAIN2 RPL37A
HOMER1 PAEP RPS25 CDK13 BACE2 P4HB ADGRL2 ERRFI1 IGFBP5 ST18 JUN HSP90AA1 CAMK1D GDAP1 ASIC2 RPL38 PRG2 ZBTB7C GNAS EGR1 HSPA5 KCNMB3 CHGA SIPA1L3 PITPNC1
SOX4 NBEA KLHL29 AGO2 RPL11 RPS21 RAB2A CNTNAP2 MYT1L STC1 GNL3L RPS6 RPL31 RPLP1 RPS8 LINGO2 UBB GNG4 SCG2 HM13 SEMA4B RPL30 SLC7A11 TMSB10 LSAMP
NANOS1 RPS15 SEC11C RABGEF1 GMDS PTCHD4 KCNJ6 APP RPS24 ISG15 AKAP13 RPL35A SLC35F4 SQSTM1 ADARB2 LRFN2 GNB1 RPL7A ARFGEF3 SVIL VIM ZDHHC14 ABR IER3 PDIA3
